Organism: Homo sapiens
Source: Enrichr library LINCS L1000 Chem Pert
Set type: genes differentially expressed after treatment with a drug or compound
Resource: https://clue.io/

Up-regulated or higher (39):
ABL1, AMDHD2, ANK2, ARHGAP28, ATP11B, BATF, BCAP29, C6orf47, CA12, CA5BP1, CACYBP, CASQ2, CBFA2T2, CCL8, CDK2, CDKN2A, CFAP45, CHRDL1, CRISP1, DGCR6L, DNAJC9, DSG2, EFCAB11, EP400, EPAS1,
FERMT2, GNB5, LGI1, MAP7D3, MOG, MTCL1, NAXD, NIPSNAP1, NOTCH1, OR7A5, P2RY13, PGGT1B, SLC25A4, TAOK2

Down-regulated or lower (26):
- ABHD2 (abhydrolase domain containing 2, acylglycerol lipase)
- AKT1 (AKT serine/threonine kinase 1)
- ANKRD12 (ankyrin repeat domain 12)
- ANXA11 (annexin A11)
- CD81 (CD81 molecule)
- CDKN2D (cyclin dependent kinase inhibitor 2D)
- CLN3 (CLN3 lysosomal/endosomal transmembrane protein, battenin)
- COL8A1 (collagen type VIII alpha 1 chain)
- DHRS2 (dehydrogenase/reductase 2)
- DTNB (dystrobrevin beta)
- EP300 (EP300 lysine acetyltransferase)
- FEZ2 (fasciculation and elongation protein zeta 2)
- FKBP4 (FKBP prolyl isomerase 4)
- GRK6 (G protein-coupled receptor kinase 6)
- HHEX (hematopoietically expressed homeobox)
- KCNJ12 (potassium inwardly rectifying channel subfamily J member 12)
- KIF18B (kinesin family member 18B)
- NOC2L (NOC2 like nucleolar associated transcriptional repressor)
- NPM1 (nucleophosmin 1)
- PLCB3 (phospholipase C beta 3)
- PVRIG (PVR related immunoglobulin domain containing)
- RBM6 (RNA binding motif protein 6)
- RPAP1 (RNA polymerase II associated protein 1)
- SMNDC1 (survival motor neuron domain containing 1)
- WASHC3 (WASH complex subunit 3)
- ZNF862 (zinc finger protein 862)

Set: CPC002 VCAP 6H-nortriptyline hydrochloride-10.0
